Organism: Homo sapiens
Source: Enrichr library LINCS L1000 Chem Pert
Set type: genes differentially expressed after treatment with a drug or compound
Resource: https://clue.io/

Up-regulated or higher (26):
- CCDC144A (coiled-coil domain containing 144A)
- EIF2B3 (eukaryotic translation initiation factor 2B subunit gamma)
- CEP76 (centrosomal protein 76)
- TLCD3A (TLC domain containing 3A)
- ARHGAP35 (Rho GTPase activating protein 35)
- CHRDL1 (chordin like 1)
- EDA (ectodysplasin A)
- NOTCH1 (notch receptor 1)
- PLCE1 (phospholipase C epsilon 1)
- COL1A1 (collagen type I alpha 1 chain)
- ABCA4 (ATP binding cassette subfamily A member 4)
- GRN (granulin precursor)
- BIRC2 (baculoviral IAP repeat containing 2)
- AASS (aminoadipate-semialdehyde synthase)
- PLS1 (plastin 1)
- CPD (carboxypeptidase D)
- PTK2B (protein tyrosine kinase 2 beta)
- ATAD2 (ATPase family AAA domain containing 2)
- ASMT (acetylserotonin O-methyltransferase)
- IGHM (immunoglobulin heavy constant mu)
- DSG2 (desmoglein 2)
- ADH5 (alcohol dehydrogenase 5 (class III), chi polypeptide)
- DICER1 (dicer 1, ribonuclease III)
- PTPRF (protein tyrosine phosphatase receptor type F)
- RMC1 (regulator of MON1-CCZ1)
- PAX4 (paired box 4)

Down-regulated or lower (16):
- AHCYL2 (adenosylhomocysteinase like 2)
- ARID5B (AT-rich interaction domain 5B)
- CCNC (cyclin C)
- CDC14A (cell division cycle 14A)
- CLINT1 (clathrin interactor 1)
- CSGALNACT2 (chondroitin sulfate N-acetylgalactosaminyltransferase 2)
- DTNA (dystrobrevin alpha)
- GOLGA1 (golgin A1)
- HAVCR1 (hepatitis A virus cellular receptor 1)
- HUS1 (HUS1 checkpoint clamp component)
- NPM1 (nucleophosmin 1)
- NR4A3 (nuclear receptor subfamily 4 group A member 3)
- RGS2 (regulator of G protein signaling 2)
- SMYD3 (SET and MYND domain containing 3)
- TG (thyroglobulin)
- TSKU (tsukushi, small leucine rich proteoglycan)

Gene set: CPC006 HA1E 6H-pimozide-10.0
